# CPC012 MCF7 24H-BRD-K15419449-10.0

Organism: Homo sapiens
Source: Enrichr library LINCS L1000 Chem Pert
Set type: genes differentially expressed after treatment with a drug or compound
Resource: https://clue.io/

Up-regulated or higher (40):
- COPZ2 (coat protein complex I subunit zeta 2)
- RFX1 (regulatory factor X1)
- DLEC1 (DLEC1 cilia and flagella associated protein)
- ALDH3A2 (aldehyde dehydrogenase 3 family member A2)
- CCKAR (cholecystokinin A receptor)
- CLU (clusterin)
- CASP1 (caspase 1)
- IDUA (alpha-L-iduronidase)
- MIA2 (MIA SH3 domain ER export factor 2)
- CCNC (cyclin C)
- DDX31 (DEAD-box helicase 31)
- CEP76 (centrosomal protein 76)
- ITGA2B (integrin subunit alpha 2b)
- NPHP4 (nephrocystin 4)
- IL22RA1 (interleukin 22 receptor subunit alpha 1)
- ASAP2 (ArfGAP with SH3 domain, ankyrin repeat and PH domain 2)
- CPD (carboxypeptidase D)
- ARID1A (AT-rich interaction domain 1A)
- CXCR5 (C-X-C motif chemokine receptor 5)
- EPB41L1 (erythrocyte membrane protein band 4.1 like 1)
- IMPDH1 (inosine monophosphate dehydrogenase 1)
- ACRV1 (acrosomal vesicle protein 1)
- WNT7A (Wnt family member 7A)
- MAGOHB (mago homolog B, exon junction complex subunit)
- GUF1 (GTP binding elongation factor GUF1)
- ENSA (endosulfine alpha)
- KIAA0509
- ACTG1 (actin gamma 1)
- CAPRIN1 (cell cycle associated protein 1)
- XK (X-linked Kx blood group antigen, Kell and VPS13A binding protein)
- NRXN3 (neurexin 3)
- TACC2 (transforming acidic coiled-coil containing protein 2)
- SYNRG (synergin gamma)
- RTN3 (reticulon 3)
- DNAI2 (dynein axonemal intermediate chain 2)
- CEP85 (centrosomal protein 85)
- NRXN2 (neurexin 2)
- CEP68 (centrosomal protein 68)
- CA5BP1 (carbonic anhydrase 5B pseudogene 1)
- ADH5 (alcohol dehydrogenase 5 (class III), chi polypeptide)

Down-regulated or lower (13):
ATXN7L1, BSPRY, CAPRIN1, FOXJ3, GATD3, GPATCH8, ID2, JMJD6, LINC01565, MMP2, NET1, OXCT1, ZNF451
